Organism: Homo sapiens
Source: Enrichr library LINCS L1000 Chem Pert
Set type: genes differentially expressed after treatment with a drug or compound
Resource: https://clue.io/

Up-regulated or higher (102):
OAT, ESR1, LOXL1, MAIP1, TMEM258, RBMX, ATP2B2, CEACAM7, CAPZA2, NREP, IGFBP2, BSPRY, HSP90B1, CFH, CD81, DNAJC9, NUP214, PHGDH, UBE3B, POLD4, ERAP1, HEBP1, LYRM1, AAGAB, ABHD2,
RITA1, CASKIN2, KIF5B, POLG2, CNGB3, HSPH1, DDX18, ERLIN1, DVL1, ASB4, SMC1A, CREB3L1, ZNF83, SPR, EP300, ADCYAP1, SH3BP5, CEP97, PTK2B, GAS2, ANKRA2, ATP1A1, DICER1, EML3, EMG1,
ARID5B, CCL25, CPSF4, ABCA1, SYNGR3, DNAI2, XYLB, ARL6IP1, NOL7, UTP14A, SOX11, CDC40, ERGIC3, HFE, CDH3, MELK, CD86, CCHCR1, AOC3, MYO1F, APBB2, CLN3, ACTG1, HLF, ASRGL1,
PHKB, NTRK2, APEH, SZRD1, HLTF, CENPC, STIMATE, OGT, AMZ2, SLC27A3, COL11A2, GAPDH, ALDOB, BLM, CLDN7, AQP1, IGHM, RRP1B, ATXN10, ANKRD12, ABAT, MLN, CDHR1, BNC2, HNF4G,
CD84, ZNF586

Down-regulated or lower (71):
ZYX AKR7A2 CALU ACTG1 CTTN CNIH1 ZNF783 FHL2 CD3E OXCT1 ZNHIT6 ADAMTS7 ZNHIT3 APOOL ZSCAN16 ACRV1 H4C4 CHRNG COPS7B PCM1 SNTB2 CCKBR COPS8 ZNHIT2 DNAH3
MFNG HESX1 ATXN2L DMC1 CDH2 CCDC33 SPAG7 ATP5PD BLNK ANAPC5 ATF4 ISL1 BAD NRXN2 CYP51A1 EPB41L1 BLOC1S1 ASGR2 FERMT2 ZPBP CCDC40 ADD3 ZSCAN12 BMAL1 ADK
LINC01565 PAGR1 ARMH3 PGRMC1 SGF29 ZZEF1 UTP25 COPB2 ALDH6A1 CDH17 GABBR2 ZNF839 ADCK2 ZNF787 PTPRC TEAD3 CRLF1 PVR AMDHD2 ZNF79 ALPL

Gene set: CPC008 HCC515 6H-ncgc00167398-02-10.0
